Organism: Rattus norvegicus
Source: Enrichr library TG GATES 2020
Set type: genes differentially expressed in rat or human cells and tissues after a compound
Resource: https://toxico.nibiohn.go.jp/english/

Genes (137):
- Acer2 (alkaline ceramidase 2)
- Acsm2 (acyl-CoA synthetase medium-chain family member 2)
- ALDR5
- Arhgef26 (Rho guanine nucleotide exchange factor 26)
- Arl6ip1 (ARL6 interacting reticulophagy regulator 1)
- Aurka (aurora kinase A)
- C2h4orf46 (similar to human chromosome 4 open reading frame 46)
- Ca3 (carbonic anhydrase 3)
- Ccl6 (C-C motif chemokine ligand 6)
- Ccna2 (cyclin A2)
- Ccnb1 (cyclin B1)
- Ccnb2 (cyclin B2)
- Ccnd1 (cyclin D1)
- Ccnl2 (cyclin L2)
- Cd320 (CD320 molecule)
- Cdc42ep4 (CDC42 effector protein 4)
- Cdca3 (cell division cycle associated 3)
- Cdkn3 (cyclin-dependent kinase inhibitor 3)
- Chmp4c (charged multivesicular body protein 4C)
- Cldn10 (claudin 10)
- Clk4 (CDC-like kinase 4)
- Cmtm6 (CKLF-like MARVEL transmembrane domain containing 6)
- Coro1a (coronin 1A)
- Crem (cAMP responsive element modulator)
- Crym (crystallin, mu)
- Cux2 (cut-like homeobox 2)
- Cxcl11 (C-X-C motif chemokine ligand 11)
- Cybb (cytochrome b-245 beta chain)
- Cyp4a8 (cytochrome P450, family 4, subfamily a, polypeptide 8)
- Dnajb1 (DnaJ heat shock protein family (Hsp40) member B1)
- Dynlt3 (dynein light chain Tctex-type 3)
- Dyrk2 (dual specificity tyrosine phosphorylation regulated kinase 2)
- Ect2 (epithelial cell transforming 2)
- Ednra (endothelin receptor type A)
- Extl1 (exostosin-like glycosyltransferase 1)
- Fam151b (family with sequence similarity 151, member B)
- Flcn (folliculin)
- Flvcr2 (FLVCR choline and putative heme transporter 2)
- Fosb (FosB proto-oncogene, AP-1 transcription factor subunit)
- Gadd45a (growth arrest and DNA-damage-inducible, alpha)
- Gadd45b (growth arrest and DNA-damage-inducible, beta)
- Glyatl2 (glycine-N-acyltransferase-like 2)
- Gpr146 (G protein-coupled receptor 146)
- Grtp1 (growth hormone regulated TBC protein 1)
- Gsn (gelsolin)
- Gulo (gulonolactone (L-) oxidase)
- Hes1 (hes family bHLH transcription factor 1)
- Hmmr (hyaluronan-mediated motility receptor)
- Il33 (interleukin 33)
- Il6r (interleukin 6 receptor)
- Irf2bp2 (interferon regulatory factor 2 binding protein 2)
- Kifc1 (kinesin family member C1)
- Klf15 (KLF transcription factor 15)
- Klf9 (KLF transcription factor 9)
- Cdk1 (cyclin-dependent kinase 1)
- Lgals1 (galectin 1)
- Lgsn (lengsin, lens protein with glutamine synthetase domain)
- Lmnb1 (lamin B1)
- LOC100910424 (uncharacterized LOC100910424)
- LOC100912093
- LOC102546992 (uncharacterized LOC102546992)
- LOC501038
- Lox (lysyl oxidase)
- Lyz2 (lysozyme 2)
- Mcm6 (minichromosome maintenance complex component 6)
- Mdc1 (mediator of DNA damage checkpoint 1)
- Mest (mesoderm specific transcript)
- Mki67 (marker of proliferation Ki-67)
- Msra (methionine sulfoxide reductase A)
- Mt2 (metallothionein 2)
- Mtmr12 (myotubularin related protein 12)
- Napsa (napsin A aspartic peptidase)
- Nceh1 (neutral cholesterol ester hydrolase 1)
- Nedd9 (neural precursor cell expressed, developmentally down-regulated 9)
- Net1 (neuroepithelial cell transforming 1)
- Nrbp2 (nuclear receptor binding protein 2)
- Nusap1 (nucleolar and spindle associated protein 1)
- Omd (osteomodulin)
- Otud1 (OTU deubiquitinase 1)
- Parp4 (poly (ADP-ribose) polymerase family, member 4)
- Pbk (PDZ binding kinase)
- Pclaf (PCNA clamp associated factor)
- Pde4b (phosphodiesterase 4B)
- Per1 (period circadian regulator 1)
- Pim3 (Pim-3 proto-oncogene, serine/threonine kinase)
- Pkdcc (protein kinase domain containing, cytoplasmic)
- Pla2g12a (phospholipase A2, group XIIA)
- Plin2 (perilipin 2)
- Polg2 (DNA polymerase gamma 2, accessory subunit)
- Ppara (peroxisome proliferator activated receptor alpha)
- Ppm1k (protein phosphatase, Mg2+/Mn2+ dependent, 1K)
- Ppp2r1b (protein phosphatase 2 scaffold subunit A beta)
- Pptc7 (protein phosphatase targeting COQ7)
- Psma7 (proteasome 20S subunit alpha 7)
- Rab32 (RAB32, member RAS oncogene family)
- Racgap1 (Rac GTPase-activating protein 1)
- Rapgef4 (Rap guanine nucleotide exchange factor 4)
- Rapgef5 (Rap guanine nucleotide exchange factor 5)
- Reep5 (receptor accessory protein 5)
- Rexo4 (RNA exonuclease 4)
- Rnf125 (ring finger protein 125)
- RT1-CE5 (RT1 class I, locus CE5)
- Rtn4rl1 (reticulon 4 receptor-like 1)
- Sall1 (spalt-like transcription factor 1)
- Sdc1 (syndecan 1)
- Sdr42e1 (short chain dehydrogenase/reductase family 42E, member 1)
- Sectm1b (secreted and transmembrane 1B)
- Sgk1 (serum/glucocorticoid regulated kinase 1)
- Sh3bp5 (SH3-domain binding protein 5)
- Slc10a2 (solute carrier family 10 member 2)
- Slc13a4 (solute carrier family 13 member 4)
- Slc17a3 (solute carrier family 17 member 3)
- Slc22a5 (solute carrier family 22 member 5)
- Slc22a8 (solute carrier family 22 member 8)
- Slc25a45 (solute carrier family 25, member 45)
- Slc27a5 (solute carrier family 27 member 5)
- Slc38a3 (solute carrier family 38, member 3)
- Smc2 (structural maintenance of chromosomes 2)
- Spc24 (SPC24 component of NDC80 kinetochore complex)
- Spc25 (SPC25 component of NDC80 kinetochore complex)
- Stx18 (syntaxin 18)
- Tcf19 (transcription factor 19)
- Tent4a (terminal nucleotidyltransferase 4A)
- Tk1 (thymidine kinase 1)
- Tle1 (TLE family member 1, transcriptional corepressor)
- Tmem131 (transmembrane protein 131)
- Tmem144 (transmembrane protein 144)
- Top2a (DNA topoisomerase II alpha)
- Trim24 (tripartite motif-containing 24)
- Tsc22d1 (TSC22 domain family, member 1)
- Tsku (tsukushi, small leucine rich proteoglycan)
- Tubb5 (tubulin, beta 5 class I)
- Ube2c (ubiquitin-conjugating enzyme E2C)
- Ugt2b34l1 (UDP glucuronosyltransferase 2 family, polypeptide B34 like 1)
- Wsb1 (WD repeat and SOCS box-containing 1)
- Xiap (X-linked inhibitor of apoptosis)
- Xpnpep2 (X-prolyl aminopeptidase 2)

Set: 3d IPA
